# BRD-K66763349_STOCK1S-03920_ASC_24.0_h_10.0_um

Organism: Homo sapiens
Source: Harmonizome dataset LINCS L1000 CMAP Signatures of Differentially Expressed Genes for Small Molecules
Set type: small molecule perturbation
Association: gene-small molecule associations by differential expression of gene following small molecule perturbation
Measurement: gene expression by L1000 assay

Increased expression (26):
SPINT1, AREG, AKR1C2, SFN, OLFM4, OGN, PLPP1, DESI2, TP53BP2, NFE2L2, ZIC1, CPE, SEMA3C, CD9, POSTN, TFAP2B, MPZL2, SQLE, 1060P11.3, SPINK1, TGFBR2, DST, AKR1C1, SFRP4, COL4A5,
AMIGO2

Decreased expression (21):
ACTN1, AKAP12, ATP9A, BASP1, CDC42, COTL1, CTSH, DDX3Y, ESR1, FABP7, NR2F2, PIH1D1, PTGES, RARRES1, RFC2, RHOB, SOX9, TM4SF1, TSPAN13, VDAC1, WASHC4
